CSNK2A2 knockdown 96h HCC515
Homo sapiens, Enrichr library L1000 Kinase and GPCR Perturbations

Set type: genes differentially expressed after knockdown, knockout, mutation or overexpression of the named gene
Resource: https://clue.io/

Up-regulated or higher (300):
ABCC6, ACO2, ACOX1, ADAMTS7, ADAMTS8, AFDN, AGBL3, AGFG1, ALPI, ALX3, AMELX, ANKRD36BP2, ANKRD7, ANKS1B, AOC4P, ARL2BP, ARNT, ASAP1-IT1, ASCL3, ATG10, ATP10B, ATP2B3, ATP5F1A, BCO1, BLZF1,
BTBD7, C1QTNF1, C5AR2, CACNA1S, CADM4, CAMKMT, CAPN10, CCNT2, CCT8L2, CDKN2B, CDS1, CIB2, CLCN5, CNOT4, COPS8, COQ8A, CORIN, CPLX2, CPNE6, CRIPT, CSTA, CYLC1, DCAF4, DDAH1, DDI2,
DDX19A, DDX28, DEXI, DHODH, DIAPH3, DNAAF1, DNAJC11, DOHH, DRICH1, DROSHA, DUS2, DUX4L8, DYM, ECH1, EIF4E2, EMC8, ENTPD7, EPCIP, ESRRB, EXOC6B, EXT2, F2RL3, FABP2, FAM106A, FAM13C,
FAM224A, FASTKD4, FBXO4, FBXW10B, FCGR1A, FER1L4, FGF18, FGF23, FGF8, FKBP4, FNDC11, FOXD2, FOXP3, GALNS, GALR1, GFOD2, GLP1R, GLP2R, GLRA1, GOLGA6A, GPC1, GPR32, GPR45, GPR85, GPX5,
GUCY2F, H2BC11, H2BC15, H4C11, HCN2, HDAC2, HEATR3, HERC6, HEXA-AS1, HLCS, HOOK2, HRH4, HS3ST1, HSPA4, HTR4, HUS1, IFT140, IFT52, IL2, IST1, KAT2A, KCNC2, KDM5A, KIF17, KIF25,
KRTAP9-9, KTN1, LAMA1, LAMB4, LAMC3, LAP3, LCAT, LCMT2, LOC100131510, LOC100134713, LOC100294145, LOC100507424, LOC282997, LOC646934, LOC647070, MAG, MAL, MANBA, MAP1LC3B, MCM3AP, MDM2, MFAP3L, MIA2, MLL4, MLXIP,
MMACHC, MPHOSPH6, MRS2, MSC, MTOR, MYBBP1A, MYOZ2, N4BP1, NADK, NCKAP1, NCLN, NEU2, NLGN4Y, NLRX1, NOL7, NOL9, NOS2, NPHP4, NPY2R, NRDE2, NT5E, NT5M, NTN3, NUDT13, NUFIP1,
NUP214, NXF1, OPRD1, OPRM1, OPTN, OR3A2, OR7E24, ORC1, ORC5, OTUD4, PAX3, PCDH11X, PCSK6, PDCD11, PDPR, PF4V1, PFKFB2, PGK2, PGP, PHLPP2, PIWIL2, PLD1, PMCHL1, PNLIPRP2, POLR2C,
POLR3K, POM121L9P, POU3F4, PPFIA1, PPME1, PRR5, QSER1, RAB11FIP3, RAI1, RAPGEFL1, RARS2, RBFA, RBL2, RBM8A, RCL1, REPS1, RINT1, RMND5A, RNF17, RNF40, RNFT1, RPL23A, RPL23AP53, RPL32, RPL7A,
RPL9, RPS14, RPS15, RPS18, SCN2B, SCN3B, SENP3, SETD4, SETDB1, SH2B1, SH2D3C, SIGLEC5, SIRT5, SIX5, SLC12A3, SLC16A8, SLC18A3, SLC1A4, SLC24A1, SLC25A1, SLC2A9, SLC35F5, SLC38A1, SLC39A9, SLC4A8,
SMIM2, SNRNP200, SNX7, SOCS7, SOX10, SP3P, SPG7, STAG3L4, STAP2, STK25, SUPT5H, TAF1C, TCL6, TECTA, THAP9, TIA1, TIE1, TLL1, TMEM186, TONSL, TRIM48, TRPC5, TSC2, TSPAN2, TTI2,
UBXN8, URB2, USP53, USP7, UTF1, VSX1, WDR77, YARS2, YBX3, ZCWPW1, ZFHX2, ZNF205, ZNF221, ZNF234, ZNF248, ZNF280A, ZNF280B, ZNF335, ZNF493, ZNF512B, ZNF518A, ZNF571, ZNF75D, ZPR1P1, ZZEF1

Down-regulated or lower (300):
TNR, H2AZ1, IL11, CDC20, PVT1, MAGEC2, PTENP1, KRT37, MINDY2, MTRF1, KCNQ3, OR11A1, UMOD, PYGM, KISS1, SIK2, NABP1, RBP3, SLC25A42, ETV7, SLC49A3, PAFAH1B2, TFAP4, NAA80, PBOV1,
STARD8, RGR, CABP5, ACSM1, KRT38, ACADVL, FKBP8, ZNF197, OR1F2P, OCLM, CAMK4, HAT1, PML, C3orf18, GNG13, RORC, ZNF343, OTUB2, ATOSB, ATF2, VPS50, LONRF3, NCAPG, PTPRT, MMP20,
MGAT5, CDC27, CDK17, GRM8, SPOUT1, SOX1, OR1A1, FUCA1, PDSS2, SMARCAL1, ABT1, BCAP29, GPR50, ARR3, AATF, CENPI, WDHD1, PSG11, ZNF41, SLC12A6, IL4, GPR107, BORA, ZNF324B, DNAH2,
MTHFR, TNNI3K, PCDHGB5, OR7A17, MEX3D, RAD21, VRK3, RAB27A, CELSR3, MPHOSPH8, UGGT1, PKD1, RGS7, ADCYAP1R1, KCNE1, SYF2, TEX41, TRIM46, ADAM5, MCPH1, MUS81, MYH15, KRT84, NSD3, SLC7A4,
ZBTB17, WDR70, SYNJ2, KCNMB2, ZNF286A, FBXL8, RUNX1, IL26, BLOC1S1, CA5B, P2RX2, ASH1L, PLEKHM1, PPIL6, IL1RAPL1, ST3GAL4, HAP1, GABRG3, ZNF778, DCTN2, PDE1C, CPAP, TIMELESS, DISC1, MYCNOS,
SDC1, KRT18, ALG12, XIST, OR10C1, ABRAXAS2, ELP4, INPP1, IFI16, TRMT9B, SRC, H3-4, STAMBPL1, BRCA1, TP63, SLC4A5, GON4L, PTPRJ, KIAA0319L, RAB7A, OR12D2, UCN, DYRK1A, HSD17B3, ACVR1B,
PLOD3, PDS5B, EGFR, KIR3DX1, RAB8B, HAUS2, ETV2, GAPVD1, POT1, OR2S2, DKFZP434C153, FLOT1, TROAP, TNKS, SLC25A30, TUBGCP2, APAF1, GUCA1B, LYPLA2, ANXA2P1, LYPLA2P1, BBC3, ZNF442, GSK3A, SPR,
OR10H2, ATF6B, BUB1, TES, THRAP3, TNK1, NENF, TRMO, SENP5, CIITA, KSR1, CRYBA1, HIF3A, ZC3H13, ANXA2, LINC01558, NAV3, POLD1, TK1, POU6F1, SACK1E, DNAJC22, CHAT, CYTH2, NUP37,
DDR1-DT, ZSCAN32, CD300C, AHCYL1, OTUD7B, FOXB1, ABCC9, EFCAB14, PAX7, FOXN1, MKI67, GTSE1, GJD2, IBTK, GIN1, TMCO1, NR2C2, NUDC, TRIM2, KCNJ9, AMIGO2, RREB1, LINC00474, GNAT3, MYBPC3,
ECE1, KMT2A, RTEL1, HMGCL, TLR6, OBI1, IDH1, HS3ST3B1, CXCR1, LRP2BP, N4BP2L1, PRKN, DNM2, POLR2J, NTN1, RASSF9, SCAF11, EMC6, KIF24, RFNG, ZBTB25, MAPK8, STAM2, ENOX2, ADAM8,
NOS1, KCNK15, PAPOLG, TDRD3, SLC25A6, ELOA2, SETD1A, MAPK11, QTGAL, CD80, MAFK, CLDN14, LGALS13, ZNF609, ZNF506, RAP1GAP, PSORS1C1, CENPO, CCDC9, ITGA2, HOXB2, CTAGE11P, ERCC2, CALML3, ADAM18,
LATS1, ATF7, PYGO1, SCN5A, NABP2, ONECUT2, STX2, IQCH, KRT9, ARHGEF2, SZRD1, GPR17, KRTAP5-9, EPB41L4A, DLX4, LOC100287483, LIMK1, GDF9, HMGB1, AARS1, IL17RC, DIPK1A, MC5R, DIAPH2-AS1, METTL5
